GSE77108 8 V 9 SAHA HUMAN
Homo sapiens, Enrichr library RummaGEO DrugPerturbations 2025

Study: GSE77108
Set type: genes differentially expressed after treatment with a drug or compound
Resource: https://rummageo.com/

Up-regulated or higher (1753):
TMTC1 DIPK1B ARHGAP21 PRRC1 BMPER ISYNA1 RASAL3 RECQL MSL3 FAM120A NPRL2 POSTN IQCK COL6A2 NEK9 CDH24 ID1 TNFSF18 LRP5 ACOT7 PHF10 COL4A2 MYL9 LSM1 CASKIN2
EXD3 ACTN1 TNFRSF10D LONP2 MICAL1 SNCG IDS PCGF2 FES PLEKHA6 LYL1 LYPLAL1 SLC20A1 GAS6 EHD4 CGNL1 SDC1 LMCD1 NLRP1 MYO1E GPKOW SDF2L1 PLOD1 B3GNT9 HM13
CD200 ILK POLD2 STAB1 MYOM3 CTBS MEGF6 ADAMTS1 CCIN ADARB1 RRAS ANPEP SRF PPFIBP2 KDELR3 SEL1L3 ATG4A HEY2 IQCJ-SCHIP1 NT5E TIPE1 CEACAM19 RHOJ NCOA6 HBEGF
GLTP LGALS3BP LRATD2 PPDPF TSC22D1 CNEP1R1 FSCN1 LRRC58 RARA NBEAL2 NEK6 FRMD4B EVI5 COL4A6 MPZL1 HERPUD1 SLC9A7 IRAK2 GOSR2 LRRC8C RGS4 ABLIM3 PKN3 NRBF2 S100A11
U2AF2 ACKR1 PLXNA1 KRT8 MYOD1 FLII KCTD12 GNAI2 METTL27 DEGS1 HTRA1 RCN3 CD151 NAA10 WWC3 SOX17 MGAT4B NOTCH4 NUAK1 MYADM DAW1 MSN DCPH1 COPS6 CCDC149
GPX8 CSTB EPS15 SOD2 OAT ACTL10 VPS29 TJP2 MARCHF7 CHST3 SEC31A PCOLCE2 TRIM8 HECW2 GORASP2 RND3 COL8A1 MAML3 ARHGEF2 DKK3 PRKCSH SERPIND1 ANGPTL2 CFH SDC3
SCARF2 SRGN TRAM2 RPS6 CREB3L2 ADAM15 PDE5A UGGT1 ZNF185 RAB6A BZW1 SLC35E4 MCL1 PRG2 TCEAL9 SH3D19 FGD5 LFNG NBPF14 SSR1 HMGN4 LEPROT PERP OCIAD2 FILIP1L
SIGMAR1 PDGFRL GRSF1 AP1S2 AHNAK ATOH8 P3H2 TCIM LTBP1 BMP1 CLMP LACTB CACNG6 PALMD STC2 TMEM120A SWI5 ARHGAP29 RPL6 DHRSX SNX29 ADAMTS6 A4GALT FHOD1 DGAT1
CCDC69 CARD11 SNED1 SEMA6C GFPT2 EXOC1 FAH BAZ1B CYFIP2 TCN2 HIF3A NDST1 GNA13 HDLBP ERC2 PDIA4 DHH TNFRSF21 VASP ARHGAP4 TRAK1 ITGA5 TRAF7 DUSP7 INHBA
CNOT12 KLHL5 MOGS OXA1L ANXA5 WDR18 PPARG S1PR3 ZDHHC8 RAB27A ERLEC1 SELENOP RNF13 STEAP1 MCAM KSR2 GSDMD WARS1 ABLIM1 KLF7 MAGED1 RPS8 MAN1B1 ELAPOR1 LMAN1
RPL8 TCTA GFOD1 ANK3 CCNY ARHGAP23 WDFY1 ARHGAP24 TMED3 LPGAT1 GSTT2B TLR4 RAB22A MARCHF4 SPOCK1 GALNT18 CLIC3 VCL GBX2 SIPA1L3 AKR1A1 ATP2A2 EIF3K ANGPT1 SYNJ2
ARRB1 INF2 PITPNM2 STEAP3 KPNA3 TMEM129 GOLM2 AIFM2 POLR2H CAV1 AMIGO2 SEMA3F PI16 DPYSL2 RPLP0 ACTR1B BCL2L1 MMP14 ARPC1A PIGS UBAC2 ADGRG1 NAV3 SCYL1 CRELD2
ASS1 HES2 DAPK1 SPRY2 MPP4 PLS3 NYAP1 PGF RPL5 CMIP EOGT KALRN STT3B GGT5 CORO1C SGMS2 KANK2 NFE2L3 PRELID1 IMMT SIGIRR CPPED1 NGEF LOXL4 MAML2
LASP1 BCL9L CERS6 TMCC3 TOR4A LPCAT4 RCC1 RPL10A TENM3 ABCC4 RPL29 ARL6IP5 LMO7 PDE1C HIP1 ATP13A3 TCEA1 PLPP4 TGFB2 TLE2 GMPPB P4HA2 ADRA1B SLC44A1 GSTP1
GLIPR2 TAMALIN MFNG CDKN2B ORAI1 B4GALNT4 LRP12 PARVA ZFPM1 S100A6 BCL6 DGKA ZBTB38 ANXA3 TMEM123 SH3PXD2B ARHGAP22 MCUB NUCB2 ORAI2 ADRB2 ST3GAL3 DNASE1L1 SLIT2 ADA
TEF LYSMD3 SLC44A5 DBI POTEF SEPTIN9 THBS2 PABPC4 SHROOM3 NANS SEC14L2 P3H3 CRIM1 NUP214 CLIC1 RPL27A KIRREL1 CDK2AP2 UBASH3B MELTF BBOF1 ECE1 RAB11FIP3 TMEM35A RHBDF1
MTSS1 COLGALT1 ABCC1 QPCT FMNL3 CITED4 NES GRB10 PLEK2 LAMA4 EEF2K SPRED3 TCF7L2 SGSH PRDX5 BCR RPS6KA4 ABI3BP TBC1D8 TACC1 VAMP3 RACK1 PXK SVIL GPR37
ATP8B1 MGARP GPSM1 NEGR1 ANXA2 TPM1 MAP7D3 FERMT3 DCTN1 MCU TGFA NEDD9 NPC2 TMEM132A GAPDH RPL22L1 MTCH1 GSE1 HYAL2 ZNF395 MAPK3 PDLIM7 HSP90B1 MYL6 DNAJC10
GALK1 NR3C1 PDGFC PNKP ZFPL1 CYRIA ACTN4 COMMD3-BMI1 TMEM263 EVA1C KRT80 LIMS2 TMEM214 CD55 GLYR1 MCFD2 SLC35A1 CAVIN2 SPTBN1 SPATA20 VSIR TUBB6 B4GALT1 RNASE12 ST3GAL1
TPM4 FAM177A1 BCL10 SND1 GDE1 SUN2 PLEKHO2 GATA6 CLINT1 SFXN3 TNIK SH3BP5 NEXN UACA ANTXR1 CADM3 CARD10 NALCN EIF2A RSU1 CREB3L1 ITGA2 HMGA1 DOK4 KIAA1549L
TGFB1 TMED9 IGFBP6 SRP14 NUDT4 IFT20 GDF5 TKT MAOA PALM MAP4K2 GADD45A NTN4 EHD2 NDRG4 LAMC2 EIF3L ADAMTSL1 NDRG1 CPNE7 CCNG1 IGFBP7 SYTL4 PRKCE LTBP3
PTGFR ICAM2 RAB1A RAP2A HRNR DNPEP CRTAC1 TFDP1 CDC42EP3 FAM107B TBP GALNT1 EFEMP1 CALHM5 PLAUR LRRC8D SH3BP4 NUMB PNMA2 PHLDA2 IGFBP1 CYBRD1 NOVA2 STS XBP1
RPL4 NOMO1 EMP3 DUSP12 CHST11 DPH6 OSBPL9 H1-10 DSE LIMA1 CS MACF1 NQO1 METRNL COL5A1 RPL23 DBNL MAP3K14 TMEM38A CPNE1 HLA-E TNS1 RPL7A APLP2 SLC9D1
RUSC2 IL33R HNRNPUL1 ATP2C1 DIXDC1 PCCA HHIP CAVIN1 ACD IFFO2 ELAPOR2 INKA2 SKIC3 NR2F1 GABRE ALKBH5 SHC1 FTSJ1 LAMB1 NHERF2 APOBEC3C TBXA2R PHLDA3 DPY19L1 SPARC
SLC7A11 TBC1D2 LPCAT2 CTSZ SHANK3 AMPD2 GOLGA7B LSM14A TMEM54 H1-0 LOXL1 SH3BGRL2 DNMBP POLR2J3 CCN2 S100A10 UBR1 SCN8A PLAT PLOD2 CHST1 FAM117A BAX TSPAN8 PLEKHA2
SLC4A8 DRAM1 ASL TXNDC5 EIF1 CDC42BPA LRRFIP1 PPFIBP1 XPO6 ETHE1 DEK CSRP1 EML1 CCND3 ERLN POTEE UBC PDGFA RPS4X RAC2 RPL21 DYNC1I2 KLF11 BCL7A SLC26A2
CAPN2 MYOF KCTD15 PPP1R13L ITFG1 MYO7B PSG8 SRP72 PLEKHG5 FSTL1 FSTL3 CALM3 WHRN PRUNE2 FLNB SHMT2 ITGA6 SLAMF9 SEMA3D BHLHE40 EIF4B RHOF FICD BCL6B EMP1
TOX PODXL EP300 VARS1 BASP1 PECAM1 MAGED2 GPX7 TNK2 TIE1 CLIC4 PLXNA4 MAPKAP1 CUEDC1 RPS15A KIF1C PLEC TFEB ELFN2 PKP2 CYB5D2 C1QTNF5 LAMC1 PCID2 VCAN
CYTH3 ANKRD27 MED15 RER1 ANGPTL4 PLSCR3 PREX1 DCBLD2 EIF1AX NAPRT GLG1 IMPDH2 CMBL SCN1B GAS2L1 FLNA RIN2 PXDN PLCD3 SMPD1 CAPN1 MGLL FAM3A DALRD3 TUBGCP2
SLC2A10 EPS8 CCDC85A TNFRSF1A GDPD5 TRIM65 RNF41 TBC1D9 NADK TRIP6 UPP1 CD63 MAN1A1 IQCE GLRX CAMK2N1 MAVS CXCL1 ENG NEDD4L PDK4 RSAD1 PTGER4 PLLP TMED5
DCLK1 MILR1 SLC27A3 COL4A1 EML2 TANC1 NUMBL GPR4 RUSF1 ZDHHC7 PCDHGA5 SYT15B FGFRL1 MTARC2 DDB2 PCDHGA4 SSR3 SULF1 ITPR2 SH2D3C FJX1 LRRC8A RASIP1 LMF2 RELL1
NFKBIA ZNF595 PSD3 ACADVL FRMD6 LDLRAP1 ANO10 ATP2A3 C19orf33 DPP4 TOM1L2 TLX1 MRPL17 CALHM2 ARAP1 KCNT2 GOLGB1 GALNS EXOC6B PHC2 SYBU DMD PROCR ESAM NFKBIE
SULT1A3 ARHGAP18 DRAP1 DDX60L CHPT1 RPS14 LRRC17 TMEM106A ALDH4A1 SEMA3C PITPNA PEA15 SH3BGRL3 MYZAP MARCHF3 SLC44A2 ART4 FLOT2 GPRC5B ASAP2 GALNT15 CTHRC1 RHBDF2 ADAMTS4 ITGAV
P3H1 SHISA3 ACVRL1 AJUBA INPP5K AAK1 CD274 LMLN MAMDC2 LAPTM5 HMOX2 NAV2 TNFRSF10C CD99 PPP1R3C SCD5 PRCP RNF150 VEGFC DNAJC15 TRIP10 OPTN MMRN2 RAI14 MTA2
MYRIP CCDC190 CDH4 APP WIPI1 ASPH ERCC1 PDE4A DEPP1 RTL10 NAGLU PRMT2 PDIA3 MTA1 CXCL8 TLE5 CEP63 ZNF703 CST3 EEF1G DAND5 SYNE3 SPCS1 FLNC DLG1
CSF1 B9D1 COPG1 PVR FAM167B CADPS2 STK24 CIZ1 CALM2 SEMA5A LDLRAD3 ALDH1A3 KIAA1755 IL17RA FDXR PKM RPN2 FHL2 UBE2H WDR1 PEDS1 MPRIP PDLIM3 WDFY4 PDE2A
MAP4K5 CCDC50 TFE3 RAB5B MBNL2 POGLUT1 SYNC BMPR1A CDH11 KTN1 C5 LGALS1 ACTG1 PLCB3 CIB1 TRPM4 PPP1R14B PSG11 EPAS1 NRP1 SH2B3 C1D FBN1 PCDH1 SQOR
IL6 MANF BEX5 ST3GAL6 PRSS23 TXNIP CXXC5 ACTA2 RFLNA RPLP2 EFEMP2 CALR PDXDC1 DIPK2A PLCD1 RNASET2 SMAD3 COPA BCAR3 STK25 CAV2 AFAP1L1 DMRT1 GUSB SMARCA2
EVA1A CST1 VTI1B CCM2L FAM20C PITPNM3 NEBL PLXNB3 SORBS3 SMG7 PRELP CLEC3B KRT7 TNFRSF6B EIF3B CDK5RAP1 ZP3 FBLIM1 PLXNA3 SULT1B1 ARF1 LRFN3 EIF3I PPY SUCO
ATAD3A EDN1 SH3BP2 HOMER2 PRKX NRG1 ITPK1 CCDC102A JADE2 DHFR SDC4 TMSB4X ITGB1 MAGI2 DPF3 DNAH8 ANKRD13B SWAP70 ETS2 RPS17 KANK1 RGS10 TNFAIP1 SNAP23 LOXL2
CD276 SERPINE2 CEMIP2 EHD1 MICALL2 PPM1F GSTO1 RXRA ARAP3 HYOU1 SEC13 TAGLN2 TTLL12 NRXN3 MMP16 HYI HOPX ICAM1 CCDC9B YBX3 GLIPR1 MN1 SEC62 TMEM43 PITPNM1
ZFYVE21 SGK1 PRR29 KDELR2 MBTPS1 RNF121 CHMP2A LZTS1 TPST2 NAT14 AIF1L NCS1 EFHD2 ZG16B ANXA11 NID1 MMRN1 ASAP3 ITPR3 RAB11A RNASE1 MYC FZD2 RPL11 TRIOBP
FUOM FKBP10 DENND10 MARCHF5 PTRH1 CABLES1 TAGLN DIO2 BOK PKN1 SERPINE1 IGFBP3 SLC43A3 EPHB4 ABI3 LIPG USP35 TMEM39B MICAL2 PRXL2B KLF2 ENDOD1 NDN DUSP4 TMSB10
GNG12 RNF130 UNC5B GTPBP6 ITGA3 TSPAN9 AK5 FGF13 MEDAG TMEM217 FOXP1 RORA GMPPA GALNT6 TIMP1 PLA2R1 PTP4A2 MAP3K12 TMED10 DSTN IL17D MYH9 TTYH3 SRI VAT1
SLC7A14 NSG1 ZFP36L1 NECTIN1 ZNF175 SELENON MED12 SEC24D AK1 STX3 SLC16A3 PGRMC2 PLTP NPDC1 KCNK6 PTMS CPT1A LRRC32 EIF4A2 P2RY2 PIEZO2 IPO5 TRIM7 DAD1 AHCYL1
DNAJB4 CSF2RB RPL3 ARHGEF10 MTUS1 GJD3 ISOC2 CANX MTMR11 PHLDA1 ERP44 SUMF2 TEK KANK3 ZMAT3 CAVIN3 TGM2 NANOS3 SIRPA SLC39A7 COPZ2 BRD3OS PM20D1 CLDN11 NAXD
DDIT4 PRSS3 IER5 LRRC3 BIN1 NDUFB5 STK39 DPH2 FBXW8 SPHK1 PALM2AKAP2 MMP2 IGFBP5 SH3KBP1 PON2 GNPTG GIGYF2 ARPP19 TMEM243 EEF2 TUB R3HDM2 PRR15 KLF4 TXNRD1
SRGAP2B COL4A5 GTF2H5 LAMA2 PYCR2 TM6SF1 THBS1 IKBKB EPHA2 SDCBP ADGRL2 IKBIP ARHGDIB ITGA4 GALNT2 CLTA ACBD3 CDKN2A FBXW5 EDIL3 TPST1 CAPZB ANXA4 HEBP1 CCDC68
AHNAK2 FNDC3B WWP1 PGM3 RASSF3 PPARD MFAP2 THSD4 GOLGA8B CD93 INSYN2B EDA2R PRKAR2B LTC4S TBL1X PRKCA SRSF8 CDH5 COL17A1 ARL4D CD44 CRIPT MPC2 BMP4 MIDEAS
KLF6 SLC8B1 DOK7 PEAK1 GLYAT RAB3B TSC22D3 SLC25A37 CHIC2 ESPN RCN1 TGFBR2 NPAS2 ATXN1 ALCAM FBN2 MOGAT1 TMEM164 AP4M1 PRADC1 SMOX TMEM156 GRID1 SRPX SCARA3
TECPR1 EPS8L2 ZMIZ1 ESYT2 UBQLN4 ANTXR2 TWSG1 MAP7D1 TSPAN5 CMTM6 NMT2 ECSCR UCHL1 SMAGP BICC1 TFAP2A ADAM9 MYRF GPR161 TSPAN14 SRPX2 ARPC1B EEF1A1 ITM2A TMEM50B
FKBP1A FASN DPP7 UBL4A EXT1 CDC42EP2 MPZL2 EHBP1L1 ST6GALNAC3 JUN C11orf24 FUT8 SYNPO RAD23B COTL1 CUL4B S1PR1 KRT15 ABCA2 LAMA5 RAB33B SHB CD59 SLC39A13 FOSL1
TMEM25 ENO1 ENTREP2 ARHGAP20 KCNAB1 CLPTM1L ECI2 GDF6 CACNG8 PDE4DIP RBMS2 NR1D2 CRCP HSPA5 GPRC5A ATP1B3 SLC6A6 PPIB ITGB3 GANAB HOOK2 PGGT1B RECK SHROOM4 CD9
PRKAG1 PTBP1 PDE10A TMEM171 DISC1 ALDH18A1 SEC61A1 ANXA6 MALL HTR1D GIT1 GLCE SLCO2A1 SMAD6 CAMKK1 PDLIM2 IGFBP4 ARFGAP3 CD82 ZCCHC24 ADIRF EIF4EBP2 MEF2D MARVELD1 IFITM2
DOCK5 PTPRG STX6 WDR37 HPCAL1 KRT18 MEIS2 YIPF5 ARHGAP17 LUZP1 F2R ASAP1 TIPE3 SH3TC1 TMEM255B ABCC3 C1orf115 TAB2 JOSD1 PTGDS LGALS3 PTCHD4 SLFN5 RIPOR1 VEPH1
TGFB1I1 SLC1A1 DIS3 RPL17-C18orf32 NCOA3 LATS2 ADAM23 ULBP3 NCOR2 SNTB2 FBLN5 HRCT1 RPS12 PFKP TRNP1 LMBR1 GPC1 SERPINH1 HIPK1 PTPN14 LPIN3 CITED2 TSPAN33 AXL INAFM2
YIPF3 RNF144B CRYL1 CNN3 DOCK9 IL13RA1 SFTPA2 B4GALT2 SH3RF3 ATOSB PTGS1 CPA4 ITGB4 KLF9 DDOST IGF2BP3 SNAI2 C1QTNF6 SULT1A1 CDC42EP1 PLVAP NUCB1 PLXND1 AEBP1 PTGIS
HRH2 P4HB CDK2AP1 IL1R1 NPTN MSRB3 OSTC CNTN3 PXDC1 REXO2 TCF7L1 MAGT1 KIF26A TINAGL1 GLIS2 SHE GBP1 RPS18 PTPN3 ESM1 MAPRE2 GOLIM4 DPAGT1 WNK4 FN1
CNRIP1 NME2 FTH1 ACSL1 HEG1 PTHLH GALNT10 SFT2D2 CALU PEAR1 TMED7 BTG2 PTTG1IP CLOCK CLEC14A LMNA WWTR1 MRC2 TRIM47 P3H4 RBM15 ALS2CL SLCO4A1 CPNE5 KSR1
TNS3 HOMER3 ARFGAP1 MXRA7 RHOC VIPR1 FLRT2 MAF RPS2 STK10 FAM114A1 NCEH1 AGFG2 ATP8B2 BET1L KLHL36 PUDP LYPD1 JCAD RALB SALL3 NIBAN2 GJA1 LLGL1 GFUS
CFLAR TGFBI TLN1 ANKRD50 DLGAP4 SIRPB2 EIF3D CYB5R3 SPCS3 PIEZO1 SON NFIB PYCR1 PPP1R3B PGAP1 GRB14 NPC1 RPS6KA2 LAMB3 LRP3 LAMP1 PTPRB IFT172 LZTR1 ARPC2
BBC3 DIP2C GLI2 UBE2R2 ZFHX3 JAG2 MXD4 FAHD1 SPOCD1 ABR NPR1 EXT2 VSTM2L CCBE1 RAPH1 BCAP29 STOM CAPN5 PER3 RETSAT PDLIM1 SMIM29 PMEPA1 CRIP2 GRK3
ATP1A4 ITGB5 RGS7 KIFC3 ANKRD35 PLXNA2 ERAP2 GUK1 CD68 FADS2 INSIG2 AKR1B1 CAMKK2 RGS3 ACKR3 PDIA6 RPS19 PRICKLE1 FBLN2 APEH TMEM106B TMEM248 POTEH PHLDB1 RIN1
KRT19 CLMB JAG1 ZDHHC13 PLP2 ENAH CD81 KCTD1 ARHGEF3 FKBP9 SLC37A3 SMURF2 JAZF1 CDCA7L DCHS1 RPN1 FBH1 PTPRJ TIMCC RHOA LGR4 EGFR ZNF467 MCEE STING1
CDH13 STARD8 SSH2 ATP11A PARP12 AFF1 GGCX SCO2 NRCAM ITPRIP PTPRA PTGR1 ITGA10 TIMP2 GSN CCND1 SPAAR SLC29A1 ANKRD1 FRMD4A PDIA5 ARL4C SCARF1 CAP1 MINDY4
THAP11 ERCC6 CDH2 ROBO4 PARVB CLEC11A TMEM47 ZYX STX1A HEXB EFNB1 NDST2 C1orf21 PCSK7 SULT1E1 TMEM44 HHIPL1 SUMF1 DAG1 PYGB SERPINA1 BMX SUSD2 UBE2F EIF6
CD46 GLT8D1 TBC1D2B PLEKHG4 ERLIN1 NHSL2 PPP1R15A LOX ATP13A2 LTBP4 KIF3C THBD MEST SPTAN1 GJA5 SYCE1L CH25H PAPSS2 LPXN IL4R PIR MYLK2 TMEM131 MIMS2 LNX2
PLAU CKAP4 GFPT1 TACC2 FKBP11 TOX2 TNFRSF1B UGDH EIF4EBP1 FPGS YIF1A EPB41L1 MAP1B ATP6AP2 FXYD5 TNS2 RFTN1 PLK2 PTK2B F11R VIM MVP SEMA4B FAM131A COL13A1
COL6A1 ADGRA2 IFI27L2 FLT1 BNC1 FIBP MOBP SNRK AQP7 KIAA1671 FAM107A TMEM185B MYL12A SERP1 MCTP1 SEL1L PPP3CA FNDC4 MLEC SMAD2 PLPP3 NHSL3 UFM1 NAV1 MAPK6
ARHGAP26 TWF2 PCDH10 AQP7B CETN2 UHRF2 RAB30 SHC3 ERGIC1 SELENOW RBMS3 SLC16A12 TLE1 UROD ZXDB ATP2B4 GDF15 KLHL13 MCC LHFPL6 LAMP2 PSG4 SLIT3 MYCT1 NRP2
DAB2 TXNDC11 SSBP3

Down-regulated or lower (611):
AAGAB, AAR2, AASS, ABCA6, ABCF3, ABHD17B, ACACA, ACBD5, ACOT1, ACOT2, ACTR6, ACTRT3, ACVR2B, ADAM21, ADAMTS9, AFDN, AGPAT4, AGPAT5, AKIRIN1, AKR1C2, ALDH1A1, ALG6, ALG8, ALG9, ALMS1,
ANAPC13, ANAPC7, ANGEL1, AP4B1, APOL1, APTX, ARF3, ARHGAP19, ARHGAP9, ARHGEF11, ARHGEF40, ARL6IP1, ARMC8, ARMH3, ASAH2B, ASB6, ASF1A, ASRGL1, ATF5, ATL2, ATP5F1B, ATP6V0A1, ATPAF1, ATXN1L, AURKA,
AVL9, AZIN1, B2M, B4GALT3, BAG2, BAK1, BAZ1A, BAZ2A, BBS4, BDKRB2, BIRC5, BLMH, BLTP3A, BMP5, BRWD3, C14orf132, C6orf141, C9orf40, C9orf72, CAAP1, CABP4, CARNMT1, CARS2, CASP1, CCAR1,
CCDC144A, CCDC80, CCL28, CCNF, CCNJL, CCT2, CD109, CDC123, CDC34, CDC37L1, CDC5L, CDK5R1, CDK6, CDKN1B, CENPH, CENPU, CEP135, CEP97, CERT1, CFAP91, CFAP97, CFI, CHD1L, CHD7, CHD8,
CHKA, CIAPIN1, CLASP2, CLEC1A, CLEC1B, CLPB, CLSPN, CMTM4, CNTNAP1, COIL, COPG2, COPS7B, COX16, CPEB3, CPT2, CPXM1, CRACD, CRLS1, CRYBG1, CSRNP2, CTSC, CXADR, CYB5A, CYRIB, CYTH2,
CYTL1, CYYR1, DACH1, DCAF12L1, DCAF7, DCP2, DCPS, DCTN4, DCUN1D1, DDX11, DDX39B, DHCR24, DHRS9, DHX30, DIPK1A, DKK1, DNAAF9, DNAJC11, DNAJC27, DNM1L, DNMT3A, DRC11, DRC8, DSTYK, DTWD2,
ECHDC2, ECT2, EDC4, EFR3A, EHHADH, EIF1AY, EIF2B4, EIF2B5, EIF2S2, ELOVL6, EMCN, EMILIN1, EMILIN2, EPB41L3, ERC1, ERCC3, ERV3-1, ETNK1, ETV1, ETV4, EZH2, F8A2, F8A3, FABP5, FAF1,
FAM133B, FAM217B, FAM234B, FBXL20, FBXO10, FBXO32, FDFT1, FERRY3, FILIP1, FLG, FLT4, FNIP2, FOXC1, FOXO4, FSTL5, FXR2, GASK1B, GBP2, GBP4, GCA, GFRA1, GGA3, GIMAP2, GIMAP4, GINS1,
GIPC2, GK5, GLB1L, GLIS3, GLMN, GMDS, GNA14, GOLGA8B, GPR173, GRAPL, GRIK5, GSDMC, GSPT2, GSTM1, GSTM5, GSTT1, GTF3C3, GTF3C5, GXYLT1, GYPC, H2BC12, HACD3, HACD4, HAX1, HCN3,
HDAC2, HEATR3, HELB, HIC2, HIF1AN, HLA-A, HLA-B, HLA-DPA1, HLA-DRB1, HLA-DRB3, HLTF, HMCES, HMGCR, HMGCS1, HMGN2, HMGN5, HSPA14, HTR1B, IDH3B, IDI1, IGFBP2, IGHMBP2, IL15, INTU, IP6K2,
IRAG2, IREB2, IRGQ, JAK3, KATNAL1, KATNIP, KCNMB3, KCTD2, KDM2B, KDM5A, KDM5D, KIAA0586, KIAA1191, KIAA1958, KIF14, KIF21A, KIF2A, KIF3A, KLC3, KLHDC3, KLHL8, KNL1, KPNA2, KPNA6, KPTN,
KYAT3, L3MBTL2, LANCL2, LARP7, LARS2, LCOR, LONRF1, LRCH2, LRMDA, LRRC61, LRRCC1, LTAP1, M6PR, MAD2L2, MAGEF1, MANSC1, MANSC4, MAP2K6, MAP3K2, MAPK13, MARCHF9, MCCC2, MCM6, MDC1, MDH1,
MED28, MEMO1, METAP1, METTL14, MEX3A, MFGE8, MFN2, MGP, MICU1, MKLN1, MKNK1, MLLT11, MMP1, MMUT, MOCOS, MOCS2, MPP2, MRPL37, MRPL41, MRPL44, MRPS5, MRPS7, MRS2, MSH2, MTF2,
MTFR1L, MTHFD2L, MTMR9, MTREX, MYCBP, MYO15B, MYO1B, NARS1, NCAPD3, NCBP3, NDUFA12, NDUFAF4, NDUFS2, NECAP1, NEK4, NELFCD, NEMF, NEMP2, NEU3, NF1, NIPAL2, NIPSNAP3A, NLRC5, NMI, NOMO3,
NRBP1, NREP, NRIP3, NRK, NRN1, NSF, NUDT16L1, NUP155, OCLN, ODAD2, OGFRL1, OR1E1, OSTM1, PABPC5, PAIP1, PALD1, PAQR3, PAQR8, PARP11, PARP15, PAX9, PBRM1, PCCB, PCDHA10, PCDHGA12,
PCDHGB5, PDCD11, PDE12, PDE3B, PDE4D, PDE7B, PDPR, PDXP, PEG10, PEX19, PGAM5, PGM2L1, PGRMC1, PHF12, PHF14, PHF8, PHGDH, PHLPP2, PHTF2, PHYH, PIAS4, PICK1, PIK3CG, PIK3R3, PIP5K1A,
PKN1, PKP4, PLCXD1, PLEKHG1, POC5, POLDIP3, POLE3, POLK, POLR2A, POLR2C, PPIF, PPM1H, PPME1, PPP1R15B, PPP1R9A, PPP2R1A, PPP2R1B, PPP4R2, PPT1, PRC1, PRCC, PREB, PREX2, PROS1, PRR14L,
PRR3, PSAT1, PSKH1, PSMA4, PSMB2, PSMB8, PSMD3, PSMD7, PSPC1, PTBP3, PTER, PTK7, PTPRA, PTTG1, RAB3C, RAB5IF, RALGPS1, RAMAC, RASGRF2, RASSF4, RBM6, RCC1L, RDH11, RELN, REXO4,
RGN, RNASEL, RNF138, RNF212, RNF34, RNF4, RNF40, RNFT1, RNPEP, ROBO1, RPAP1, RPGR, RPL9, RPS4Y1, RPS6KB1, SCAMP5, SCML2, SDR42E1, SECISBP2, SELENOI, SEMA3A, SENP2, SETD9, SEZ6L2, SFXN1,
SGO2, SGPL1, SHC2, SIM1, SLC25A2, SLC25A4, SLC2A3, SLC5A6, SLC6A4, SLC9A7, SMAP2, SMARCC1, SMARCD1, SMG5, SMIM22, SMIM30, SNRNP200, SNRNP25, SNRPA1, SNX11, SOAT2, SORT1, SP140L, SPATA22, SPRYD4,
SPTBN2, ST20-MTHFS, STIMATE, STK38, STK4, STMN3, SULT1C4, SUPT3H, SUSD1, SUSD5, SYCE1, SYNRG, TACSTD2, TAF5, TAF8, TARBP2, TARS1, TCF7L1, TDG, TECPR2, TFDP2, TGFBR1, THUMPD1, TIMELESS, TLR1,
TLR3, TMEM144, TMEM209, TMEM33, TMEM38B, TOP2A, TP53INP2, TPI1, TPMT, TRAPPC14, TRIM41, TRIM68, TRMT10A, TRMT6, TRO, TSC1, TSEN15, TSG101, TSPAN12, TSPYL1, TTC33, TTC38, TUBA4A, TXN2, UBE2D3,
UBE2S, UBE2Z, UBXN8, ULK2, USP11, USP21, USP24, USP38, USP9Y, UTY, UVSSA, VIPAS39, VMA12, VPS33A, VPS52, VRK3, VWA8, WARS2, WDR41, WIPF1, WSCD1, XG, XPO5, YRDC, YY1AP1,
ZC2HC1A, ZC4H2, ZDHHC4, ZFP3, ZFY, ZFYVE16, ZFYVE26, ZIC1, ZIC4, ZNF117, ZNF215, ZNF232, ZNF235, ZNF254, ZNF28, ZNF311, ZNF415, ZNF423, ZNF43, ZNF506, ZNF518A, ZNF626, ZNF662, ZNF680, ZNF682,
ZNF708, ZNF713, ZNF761, ZNF776, ZNF883, ZNF91, ZSCAN12, ZSCAN18, ZSCAN23, ZSWIM6, ZWINT
